Set: BRD-K92241597_CHR 2797_HT29_24.0_h_80.0_um
Species: Homo sapiens
Database: Harmonizome dataset LINCS L1000 CMAP Signatures of Differentially Expressed Genes for Small Molecules
Set type: small molecule perturbation
Association: gene-small molecule associations by differential expression of gene following small molecule perturbation
Measurement: gene expression by L1000 assay

Increased expression (221):
JAG1, MAFF, GAB2, CCPG1, HBEGF, ATF6, GTPBP2, LAMA3, MAP1B, LAMB3, TDP2, MFAP5, IFI35, RIOK3, HLA-F, PLPP3, DNAJB9, CEBPG, ABCA1, PHLDA1, SERPINB2, CHAC1, SLC7A5, LCN2, USP18,
ME1, SLC3A2, AKR1B10, HERC6, OAS3, PLA2G2A, CREB3L2, IFI16, SNAI2, ELL2, NUCB2, LGALS3, ISG15, KRT23, ZC3H12A, ALDH3A1, TNFAIP6, MAPK6, IFI27, VEGFA, CARS1, ISG20, CLU, HERPUD1, RGCC,
IFIT1, ARHGEF2, IRF1, TFAP2C, PSAT1, SAT1, EMC3, CXCL10, UGDH, KYNU, 1060P11.3, CTH, HLA-A, SMAD3, STX1A, CPE, CD55, IFIT3, FOSL1, GARS1, SQSTM1, H1-2, CKAP4, RTCA, TPBG,
MIR22HG, CFB, CDKN1A, AZGP1, IFIT5, IL1A, YARS1, HBP1, OPTN, SCGB1D2, HTATIP2, SPARCL1, HLA-G, KRT14, BEX4, UBE2L6, SEL1L, RAPGEF2, IGF2BP3, RRAGC, RSAD2, SP110, CD163, SLPI, OAS2,
HLA-C, STC2, RB1CC1, DST, BLVRB, UPP1, MX1, RIGI, IRF9, NIBAN1, S100P, TRIB3, SIK1, ADM, PCSK1N, SCGB2A1, RBMS1, HSPA13, SLC7A11, GRB10, AKR1C2, CHMP2B, ACVR1, OASL, ARMCX3,
CXCL8, DUSP5, CXCL3, KRT6A, DHRS3, H2BC4, XBP1, IFI44, DNAJC6, HBB, HSPA5, IFRD1, NAMPT, TAP1, BRD4, NUPR1, ATG12, XAF1, KLF4, PLSCR1, IFIH1, KLK5, TRIM29, CEBPA, TUFT1,
CXCL5, BTG3, BDKRB2, HLA-B, WIPI1, SELENOP, LAMP2, LGALS8, WARS1, GCLC, MAP1LC3B, SOS1, TUBB2A, EIF1, WDR45, KRT17, GBP1, KRT6B, TRPS1, CD74, LARP6, ABHD4, ATF3, CXCL2, CHIC2,
GFPT1, SOD2, DDIT4, HMOX1, DNAJB2, SLC2A1, ENPP1, PSMB9, HPSE, PSMB8, JUN, LHFPL2, SCRG1, LAMC2, IFI44L, ATF4, H2AC6, MX2, IRF7, SARS1, DDX60, AKR1C1, DDIT3, IGFBP6, INHBE,
GHITM, OAS1, GLRX, ANXA1, SCGB2A2, AARS1, EPAS1, HLA-E, SMOX, IL1R1, PPP1R15A, IFI6, SH3GLB1, GABARAPL1, ASNS, SIK3, FOSL2, CTSL, STAT1, CD36, PARP12

Decreased expression (253):
ADGRE5, ANP32A, ARL6IP5, ASF1B, ASPM, ATAD2, AURKA, AURKB, B3GNT1, BCHE, BDH2, BIRC5, BLM, BUB1, C7, CA9, CAT, CCDC28B, CCNA2, CCNE2, CCNG1, CDC25A, CDC45, CDC6, CDC7,
CDCA3, CDCA4, CDH2, CDK1, CDKN2A, CDKN2C, CDKN3, CENPA, CENPE, CENPF, CENPM, CENPU, CEP55, CHAF1A, CKAP2, CLDN18, COCH, CRYZ, CTNNAL1, CTSH, CYB5A, CYBA, DBI, DCK, DDAH1,
DDB2, DHFR, DLGAP5, DPYD, DPYSL2, DSCC1, DTL, DUT, E2F8, EBP, EMP2, ENC1, ENPP2, ERBB2, EXO1, EZH2, F2R, FABP1, FAM111A, FAM13A, FANCA, FANCI, FAR2, FBP1, FBXO5,
FEN1, FGFR3, FGFR4, FOXM1, GATA2, GATM, GINS1, GINS2, GTSE1, H2AX, H4C3, HADH, HELLS, HES1, HMGB1, HMGCS2, HMGN3, HMMR, HPRT1, HSD17B11, HSPB1, ICMT, ID2, IDH2, ITGB3BP,
KIF11, KIF14, KIF15, KIF18B, KIF20A, KIF23, LEPR, LGR5, LIG1, LMNB1, LMNB2, LOXL1, LSM3, LSM6, MAD2L1, MAGEA3, MARCKSL1, MCAM, MCM10, MCM2, MCM3, MCM4, MCM5, MCM6, MCM7,
MECOM, MELK, MKI67, MSH2, MSH6, MTHFD1, MYB, MYBL2, MYH10, NASP, NCAPD3, NCAPG, NCAPG2, NCAPH, NEK2, NIPSNAP1, NME4, NR2F1, NREP, NRN1, NUDT1, NUP210, NUSAP1, OIP5, PAFAH1B3,
PAICS, PATZ1, PBK, PCLAF, PCNA, PCP4, PEG10, PLEKHJ1, PLK1, PLK4, POLA1, POLA2, POLD1, POLE, POLE2, POLR2L, POLR3K, PPIH, PPT1, PRC1, PRIM1, PSPH, PTTG1, PXMP2, RAD51,
RANBP1, RARRES2, RBBP4, RELN, RFC2, RFC3, RFC4, RFC5, RFX5, RGS2, RMI1, RNASEH2A, RNF128, RPA1, RPA3, RRM1, RRM2, S100A4, SAC3D1, SEPHS1, SEPTIN11, SEPTIN8, SESN1, SKP2, SLC19A1,
SLC25A15, SLC27A5, SLC37A4, SLC4A4, SMAD6, SMC2, SNRPD1, SNRPF, SORD, SORL1, SOX4, SPAG5, SPARC, SPC25, SPDL1, SRSF7, STMN1, SUV39H1, TACC3, TAF15, TARBP1, TBC1D4, TCF3, TFRC, TIMM13,
TK1, TMEM106C, TMEM109, TMEM97, TMPO, TMT1A, TOP2A, TPGS2, TPSAB1, TPSB2, TPX2, TRIM24, TRIP13, TSEN2, TSPAN4, TSPAN6, TSPAN8, TTK, TUBB, TYMS, TYRP1, UGT2B28, UNG, UQCR10, VRK1,
WEE1, ZWILCH, ZWINT
